Organism: Homo sapiens
Source: Enrichr library LINCS L1000 Chem Pert
Set type: genes differentially expressed after treatment with a drug or compound
Resource: https://clue.io/

Up-regulated or higher (40):
AK2 AOX1 APMAP ATXN7L1 BATF BHLHE40 BIRC2 CA14 CACYBP CASP6 CBFA2T2 CD3E COPS8 CR2 DNMT3L DPT DSG2 EP400 FERMT2 FGA GATD3 GHR HLA-DRA INVS ITGA2B
LSM14A MARS1 NAXD NKAPD1 NOTCH1 PROS1 PTGDR PTK2B RNF34 SMC1A SORBS3 TMEM230 USP14 UTP25 ZNF287

Down-regulated or lower (16):
ATOX1, BCAR3, C2CD2, CACNA1I, CXCL2, DAXX, DUSP4, DYNLL1, FGF18, GNPDA1, JMJD7, MRPS2, RFC2, TMEM109, WASHC3, ZNF83

Set: CPC013 MCF7 24H-BRD-K74623475-10.0
